Gene list: Thioacetamide-200 mg/kg in Saline-Rat-Liver-5d
Species: Rattus norvegicus
Database: Enrichr library DrugMatrix
Set type: genes differentially expressed in rat or human cells and tissues after a compound
Resource: https://ntp.niehs.nih.gov/drugmatrix/

Up-regulated or higher (318):
Prdx4, Cdkn1a, Dstn, Canx, Peli1, Ppp2ca, Akr1c14, Btf3, Eif4a1, Lage3, Lurap1l, Pacc1, Shfl, Slc3a2, Nob1, Cltc, Phlda3, Ppp1r15a, Rnf5, Trir, Cxcl10, Tuba1b, Sdcbp, Minpp1, Slpi,
Ap1ar, Rbbp7, Wbp2, Perp, Herpud1, Rps8, Rpsa, Ywhah, Cd63, Lcat, Mfge8, Abcc2, UGT1A6, Usp5, Shmt2, Msmo1, Prdx1, Emc6, Abcb11, RGD1563521, Srxn1, Akap4, Klf6, Zfp36, Etf1,
Psma1, Gar1, Wdr12, Prelid1, Gclc, Cd74, Tnf, Adi1, Srd5a1, Nfe2l2, Zc3h15-ps3, Atg101, Slc25a3, Apoa1, Rnf10, Psmd4, Scn4a, Slc27a2, Afg3l2, Gdi2, Mmp2, Immt, Nipsnap1, Fth1, Ubl3,
Adora3, Alb, Psmc5, Snw1, Mrps30, Pmvk, Zfp598, Plk2, Sec22b, Lypla2, Tat, Tmed2, Rack1, Psma4, Copa, Micos10, Pttg1ip, Rps11, Cox5a, Eif5, Kti12, Cdh1, Hmgcr, Nipsnap3a, C1qbp,
Pgap6, Cth, Mbd3, Tcp1, Nptxr, Abtb2, Pgk1, Hmga2, Ephx1, Snx3, Capn15, Clu, Lcn2, Prpsap2, Pecr, Myh9, Akr1a1, Hspa5, Smad5, Btg2, Cdipt, Psmd3, Cdh17, Id1, Ttc1,
Pole4, Sptbn1, Tfrc, Puf60, Kcna2, Hmgn1, Hnrnpf, Gstt3, Reep6, Sars1, Idi1, Tln2, Rraga, Chst10, LOC120101643, Tars1, Cyp2e1, Aldh3a2, Glod5, Taldo1, Ifrd1, Tpt1, Trim28, Trappc13, Cfl1,
HIST1H4B, Psmd2, Nit1, Hpn, Cdv3l1, Atp5f1d, Uhrf2, Rad23b, Coa5, Dsp, Rbm8a, Tprg1l, Pgrmc1, Vps51, Atp1b1, Osgin1, Smagp, Sf3b2, Ugdh, Slc2a2, Mrps12, Nlgn2, Retsat, Brd2, Prps1,
Cmpk1, Mag, Rpl12, RGD1561181, Ube2z, Ncln, Atf3, Pck1, Bzw1, Acta2, Tacr1, Rpl10, Psmc2, Hmox1, Bsg, Dapk1, Adh1c, Dusp7, Tnfrsf12a, Oser1, Apcs, Mrfap1, Popdc2, Atosb, Cxcl1,
Ddx27, Slc25a25, Rrp7a, Ctsc, Hnrnpa1, Tmem41a, Hal, Tardbp, Rnps1, Mal2, Serpini2, Acsl4, Dusp2, Slc6a13, Serpind1, Cycs, P4hb, Guk1, Mrpl10, Sert1, Txn1, Ppp2cb, Atp5mc2, Epcam, Enc1,
Slc22a1, Gadd45a, Eif2s1, Pcbp1, Eif3g, Npm1, Hprt1, Cyp2c22, Mgat1, Serp1, Banf1, Pigr, Arf4, Kansl2, Rcl1, Slc38a3, LOC120102456, Cyp1a1, Mrps18b, Wsb2, Gstm1, Rab5if, Dusp3, Adprs, Cyp2c6,
Ghdc, Cdc42, Plpp2, Nqo1, Fbxw11, Gc, Tes, Serpina10, Srm, Slc7a12, Gsta2, Dlat, Selenop, Snx5, Vdac3, Pabir1, Ctsl, Cul3, Copb2, Atp6v0b, Clcn1, Ppp2r1b, RT1-Da, Wdr83os, Slc38a2,
HIAT1, Sypl1, Tgif1, Phb2, Inhbe, Uso1, Akr7a3, Pon1, Inpp5b, Adh4, Gars1, Eef1b2, Plbd2, Pkdcc, Plrg1, Pgam1, Akr1d1, Ube2b, Ccng1, Mtpn, Tm4sf4, Apoa2, Gpha2, Hspb8, Tubb4b,
Ubqln1, Insig2, Rps19, Rhoa, Dohh, Ceacam9, Copz1, Pts, Dynll1, Atp5mc3, Rps15, Gpnmb, Hspa8, Ddx24, Golga7, Pnpla2, Mrps5, Nsun2

Down-regulated or lower (282):
Comt, Psmb9, Prkd3, Abat, Acp2, Fetub, Ube2l6, Bckdhb, Itih3, SULT1C1, Proc, Fads1, Wbp1l, Dpyd, Pklr, Ddc, C3, Isca2, Tmem97, Gucy1b2, Cops2, Pfkfb1, Bola1, RGD1565889, Rbis,
Cela1, Gnai3, Tmem223, Psmb3, Nt5e, Hsd17b6, Nsdhl, Rab38, Avpr1a, Fbxo9, Ang, Tmem150a, Cyp7a1, Sult2a1, Bkgd, Stap2, Tmem14c, Gchfr, Dio1, Fcna, Apoe, Slc22a7, Fasn, Ftcd, Psme1,
Aadat, Ivd, LOC100910973, C13h1orf115, F10, Etfb, Mpnd, Tmed9, Dgat2, Aadac, C1s, Mfn2, HSD3B, Eci3, Gamt, Pdia3, Washc3, Ca3, Atp5mc1, Lamp1, Atp5f1a, Oaf, Adra2b, Slc37a4, Mgst1,
Serping1, Kynu, Fabp1, Cyp4f6, Cxcl12, Ppp1r3c, Cpb2, Tbca, Smim14, Serpina11, Swi5, Sult1e1, Uqcrh, Alad, Tmem176a, Ndufb8, Stard10, Lamtor2, Fmo1, Ndufv2, Acaa1b, Acat1, Gjb1, Gcgr, Fmc1,
Cpq, Vegfa, Hao2, Cdc50a, Grhpr, Clpx, Mtarc2, Hsd17b10, Nnt, Rps6, Mcee, G6pc1, Ldha, Slco2b1, Map2k5, Hrg, Ethe1, Abcc6, Cpt1a, Vdac2, Upb1, Acadvl, Eif4e, Baat, Slc10a1,
Rnase4, Lypla1, Pemt, Klkb1, St3gal6, Atp5po, Asgr1, Cyp2c11, Churc1, Cd302, Azgp1, Hacl1, Dram2, Slc22a18, Pccb, Litaf, Urah, Cmbl, Cisd1, Aldh6a1, Acads, Ltap1, Trap1, Pah, Prodh1,
Agt, Lipc, Orm1, Dpys, Pfdn5, Urod, Cyp2a2, Acsl1, Hsd3b7, Vkorc1, Kat2b, Manf, Col18a1, Ugt2b15, Fbp1, Ndufs7, Cyp3a23-3a1, Tmem50a, Erp29, Acly, Zfp36l1, Csad, Stt3b, LOC685548, Gys2,
Fgb, Serpina3c, Acad8, Ccl6, Sdc2, Acadm, Adtrp, Nupr1, Timm10, Khk, Luc7l2, Bri3, Psmg1, Stac3, Dhtkd1, Qprt, Dcxr, Emc3, Psma5, Cd14, Pxmp2, Prodh2, Cox7b, Tst, Rarres2,
Fcgrt, Hipk1, Rpl10a, Plpp3, Kdelr2, Yipf1, C4bpa, Serpina3m, Ugp2, Aif1, Gls2, Sod1, Uox, Slc19a2, Gnmt, Lrp1, Atp5mf, Carhsp1, Papss2, Cyp3a18, Ndufs2, Rbp1, Nit2, Itih4, Rnls,
Cfi, Crot, Dnase1l3, C4bpb, Psmb10, As3mt, Gsta3, Rpl32, Csrp1, Egfr, Nme3, Vtn, Amacr, Rida, Cbs, Sparc, Apoc1, Amfr, Tmed7, Fabp7, Gck, Cdo1, Rps17, Ces1e, Slc46a1,
Gckr, G0s2, Sdf2l1, Ahcy, Cyp1a2, Spp2, Fads2, Mgat4b, Gbe1, Use1, Mxd4, Nrbp2, Dhrs3, Tmem256, Otc, Acaa2, Arap1, Prph, Sult1a1, Mat1a, Maob, Ndufa5, Ca5a, Ndufb5, Asgr2,
Acadl, Anapc11, Htra1, Nrep, RGD1565157, C9, Selenbp1
